# LJP005 HA1E 24H-NVP-BEZ235-0.12

Organism: Homo sapiens
Source: Enrichr library LINCS L1000 Chem Pert
Set type: genes differentially expressed after treatment with a drug or compound
Resource: https://clue.io/

Up-regulated or higher (65):
- SLC6A15 (solute carrier family 6 member 15)
- ITPR3 (inositol 1,4,5-trisphosphate receptor type 3)
- TGIF1 (TGFB induced factor homeobox 1)
- MGAT4B (alpha-1,3-mannosyl-glycoprotein 4-beta-N-acetylglucosaminyltransferase B)
- JOSD1 (Josephin domain containing 1)
- PGLS (6-phosphogluconolactonase)
- HSD17B11 (hydroxysteroid 17-beta dehydrogenase 11)
- CD55 (CD55 molecule (Cromer blood group))
- CAMK2N1 (calcium/calmodulin dependent protein kinase II inhibitor 1)
- CCNI (cyclin I)
- MMP11 (matrix metallopeptidase 11)
- SOX4 (SRY-box transcription factor 4)
- KLF13 (KLF transcription factor 13)
- LMO3 (LIM domain only 3)
- CTSK (cathepsin K)
- IGBP1 (immunoglobulin binding protein 1)
- PXMP2 (peroxisomal membrane protein 2)
- CAMLG (calcium modulating ligand)
- EIF4B (eukaryotic translation initiation factor 4B)
- NELL2 (neural EGFL like 2)
- EIF3D (eukaryotic translation initiation factor 3 subunit D)
- AXIN1 (axin 1)
- NOP53 (NOP53 ribosome biogenesis factor)
- IRS2 (insulin receptor substrate 2)
- SPSB3 (splA/ryanodine receptor domain and SOCS box containing 3)
- HSD17B2 (hydroxysteroid 17-beta dehydrogenase 2)
- LTA4H (leukotriene A4 hydrolase)
- CPT1A (carnitine palmitoyltransferase 1A)
- CCNB1IP1 (cyclin B1 interacting protein 1)
- PPP2R5C (protein phosphatase 2 regulatory subunit B'gamma)
- MPDZ (multiple PDZ domain crumbs cell polarity complex component)
- SQSTM1 (sequestosome 1)
- CLEC2B (C-type lectin domain family 2 member B)
- ATP9A (ATPase phospholipid transporting 9A)
- ADRB2 (adrenoceptor beta 2)
- GPM6B (glycoprotein M6B)
- GPX4 (glutathione peroxidase 4)
- SQOR (sulfide quinone oxidoreductase)
- GPNMB (glycoprotein nmb)
- CHI3L1 (chitinase 3 like 1)
- GYPC (glycophorin C (Gerbich blood group))
- VAT1 (vesicle amine transport 1)
- AMDHD2 (amidohydrolase domain containing 2)
- KLF6 (KLF transcription factor 6)
- LETMD1 (LETM1 domain containing 1)
- MLPH (melanophilin)
- RPL4 (ribosomal protein L4)
- OSBPL1A (oxysterol binding protein like 1A)
- MAFF (MAF bZIP transcription factor F)
- EIF3L (eukaryotic translation initiation factor 3 subunit L)
- GAB2 (GRB2 associated binding protein 2)
- NCK1 (NCK adaptor protein 1)
- SLC25A6 (solute carrier family 25 member 6)
- CASP1 (caspase 1)
- TCF25 (TCF25 ribosome quality control complex subunit)
- ETHE1 (ETHE1 persulfide dioxygenase)
- SYT1 (synaptotagmin 1)
- HBP1 (HMG-box transcription factor 1)
- RPL36 (ribosomal protein L36)
- ABCA1 (ATP binding cassette subfamily A member 1)
- AHNAK2 (AHNAK nucleoprotein 2)
- SWAP70 (switching B cell complex subunit SWAP70)
- SFN (stratifin)
- EIF3F (eukaryotic translation initiation factor 3 subunit F)
- STMN2 (stathmin 2)

Down-regulated or lower (108):
ARG2, TSLIG3A, SQLE, OLFML3, TOX3, ME1, PDIA3, CADM1, PCOLCE2, MLEC, DBI, MYCBP, HACD3, ATP1B1, KDELR2, KCNJ16, ASNS, DIRAS3, CD38, LEF1, GLIPR1, TNFAIP3, BNIP3, AFP, TBC1D9,
STC1, HLA-DQA1, IGFBP5, DDIT4, CD24, FMO1, IGFBP3, PYCR1, MIR22HG, IFT57, GSTM3, GSTA1, XBP1, RDH11, DLK1, PSPH, ZMPSTE24, VCAM1, ITPR1, FOLR1, PDZK1, ALDH1A1, CKAP4, IDH1, DHCR24,
TBX2, SCD, FABP6, CDH2, MGP, CTSZ, HMGCS1, PHGDH, MARS1, PGM1, PDIA6, PPP1R3C, PSAT1, SRPRB, CTSC, GPX3, ROBO1, RRS1, PLOD2, HLA-DQB1, UGDH, NEDD9, UCHL1, FKBP14, SYNCRIP,
LRRC17, ACSL3, PDIA4, JAG1, SLC39A14, MAGED1, XIST, HSPA5, CSRP2, CYCS, ABAT, GALNT2, MSMO1, HYOU1, RRBP1, ACKR3, SDC2, CCL2, CETN2, SCARB1, QPRT, CPE, HSPE1, TNC, DLC1,
GPC3, EGF, P3H2, P4HA2, UXS1, ALB, IDI1, LDLR
